# GPR61 knockdown 96h A375

Organism: Homo sapiens
Source: Enrichr library L1000 Kinase and GPCR Perturbations
Set type: genes differentially expressed after knockdown, knockout, mutation or overexpression of the named gene
Resource: https://clue.io/

Up-regulated or higher (300):
ABCG4, ABL1, ACOXL, ACSL4, ADAMTS20, ADGRG3, ADNP, ADRB1, AFAP1, AFF4, AICDA, AIMP1, ALDOC, ANK3, ANKMY1, ARFRP1, ARHGEF15, ASMT, ATF7IP2, B9D2, BCKDHB, BEST1, BRS3, C2CD2, C9ORF38,
CARS1, CC2D1A, CCL1, CCT8, CCT8L2, CDH4, CDK13, CENPO, CEP250, CEP41, CEP43, CEP70, CHD1L, CLCN2, CLDN8, COPS7A, COX6A1, CRHBP, CRX, CRYBB3, CSNK1G1, CST1, CSTF3, CTAGE1, CTLA4,
CTSG, CYRIA, CZIB, DACT1, DAG1, DALRD3, DCAKD, DCUN1D1, DDX10, DELEC1, DGCR5, DLGAP2, DLGAP4, DNAAF5, DNAH2, DNAH3, DNAJC6, DRICH1, DUSP12, DUSP21, DYM, EEF1AKMT2, EFNB1, EGFR, EGR1,
EIF4A2, EMID1, ENTREP2, ERC2-IT1, ERCC1, ERCC2, ERCC5, ERN1, ETFB, EXOC1, F2RL2, FAM182B, FOXJ3, FRY, FSCN1, FSCN2, GABRA2, GABRA4, GABRG2, GBX1, GJA3, GLRA2, GLRB, GMFB, GNG7,
GOLGA1, GOT1, GPR45, GPR88, GRID2, GRIK1, GSC2, GUSBP11, HACL2, HBZ, HECW1, HESX1, HGS, HNRNPH3, HS3ST1, HTR2A, IBA57, IBSP, IBTK, ICAM3, IGH, IL5RA, ITPK1, JADE2, JAG1,
JUND, KCNG1, KCNIP1, KCNV1, KDELR2, KIAA1614, KIF25-AS1, KIFC3, KIR3DX1, KRT33B, LAD1, LIMK1, LINC00837, LOC100507164, LOC100507630, LRRC14, LRRTM2, LRRTM4, MAL, MAPK4, MBD1, MCF2, MDM4, MED23, METTL8,
MID2, MLL4, MPPED2, MRPL44, MRPS28, MST1L, MTNR1A, MTX2, MYBBP1A, MYL4, NBR2, NCDN, NCSTN, NDNF, NDST3, NECTIN2, NF1, NISCH, NLGN3, NOC2L, NRIP2, NRXN1, NUP54, NUP88, OGFR,
OPRK1, OPRM1, OR2F2, OSBPL7, OTUD3, PABPN1, PADI3, PCDH1, PCDHB13, PCDHB3, PCDHGA3, PCDHGA8, PDGFA, PDLIM7, PDX1, PEG3, PGAM1, PHF24, PIGB, PLSCR2, PNN, POFUT2, POU3F1, POU3F2, PPIA,
PPIEL, PPP2R2B, PPP4R3A, PQBP1, PRKAR1B, PTBP1, PTMS, RAB3GAP1, RAD50, RALYL, RBBP6, RBL2, RBM17, RBMS3, RFX1, RGS12, RNF17, ROBO4, ROS1, RPL19, RPL37A, RPRM, RREB1, RRP12, RRP9,
RS1, RXRB, SALL2, SATB1, SCAND2P, SCG5, SEC63, SET, SETBP1, SFRP5, SH3GL3, SHISAL1, SHOX2, SIN3B, SKIC8, SLC4A10, SLC4A3, SLC50A1, SLC5A7, SLC9A3, SLCO5A1, SLITRK2, SMG6, SMIM7, SNIP1,
SNRK, SNX29, SPMAP2, SPN, SQOR, ST6GALNAC2, STAU2, STXBP5L, SYTL2, TAPT1, TARS2, TAS2R10, TCFL5, TEX12, TFAP4, TLE4, TNFRSF4, TNKS, TNNT2, TP53I11, TRAF3, TRBC2, TRBV10-2, TRIM24, TRMT61A,
TRPM2, TSBP1, TSSK2, TTC21B, TWNK, U2SURP, UCN, ULK4, UQCC1, VPS37A, WIZ, XYLB, XYLT2, ZFP64, ZFTRAF1, ZNF132, ZNF208, ZNF355P, ZNF614, ZNF669, ZNF692, ZNF701, ZNF787, ZNF816, ZSCAN12

Down-regulated or lower (300):
PARP6, MYCNOS, DYNLRB1, SLITRK5, NCF1C, DCAF11, GGA2, PCGF1, DYSF, ACKR4, TECTA, PKMYT1, SPTA1, PTPRJ, FAF2, GZMB, IFNAR1, RPS24, TBCC, ENTREP1, FOXE3, RDH11, CYTH4, KAT8, PGRMC1,
LILRB3, CHPF, AMPD3, ZCCHC8, EDRF1, STUB1, NKX6-1, WNT5A, GAMT, SORT1, CCSER2, WWOX, DYRK2, RGS10, TIAM1, DHFR, AP1G1, MON2, PITX1, ATXN7L1, GOLGA4, DBNDD1, UBE2D1, KIF18A, HACD1,
ZNF33B, SNX11, NKIRAS2, TULP2, HSPA14, CASP7, IQCK, PPME1, JPH3, MASP1, GPR107, CAT, ILKAP, MATCAP2, FABP2, SMPX, CHUK, MIA3, IL36G, TP53I3, OR10J1, TOP1, CLK3, PRDM10, TTYH1,
ADH6, JAK3, C1orf35, ATP5MG, GDAP2, CD28, SCRN1, INS, PGM5, DAZAP2, TYMP, TRIM9, RAB26, RAB7A, DHX8, TTC27, LSM12, SIDT2, LOC100131532, RHOG, EXOG, MUC1, TCF7L1, TATDN2, PYGO1,
NXPH4, RGS17, ELOVL1, TRABD, TM2D1, HMCES, PPP1CB, MMP19, GCFC2, TEX28, KLRG1, TAF6, FGD2, MTMR12, KIAA0485, ZNF93, RFC2, PBLD, MRPL33, IDE, PRDM9, CYP2A7P1, ACTN2, CD163, TMCC1,
TMEM109, MMP27, POLR2C, SAFB2, PGBD5, UTP20, BMP10, CLEC10A, PSMD7, AIFM1, TSPAN4, RHD, CTCF, JPH2, LOC257152, EPB41L2, RPLP0, APPL1, RMC1, ZNF10, CASQ1, ACSS3, RAB23, CRNN, NR5A2,
KLHDC2, MPZL1, SPACA9, RAB21, TAS2R1, PLS1, GLRX5, PNMA8A, NAGLU, USP14, EMC9, CPA2, TXNRD1, MRPL49, PARVA, ABITRAM, STAP2, EPB41L4A-DT, MAP2K2, FBXO21, SLC1A6, TOMM70, MAPK8, HOXB7, FOXB1,
MAP6D1, MILR1, MAN1A2, GABPB1, MLXIP, HTR7P1, CBR1, IGHA1, EIF4E2, SGK2, TAAR3P, RRM2, RHBDF2, PPARD, NPDC1, PHF8, PLEKHH3, FAABTP, DHRS12, CYP51A1, CTNS, SLC16A7, GET1, FOLR2, ERAP1,
KRT84, LIPA, H2AX, M6PR, CCND3, STAG2, PACS2, NPAS3, RBM8A, EXOSC4, B3GNT3, NFKB2, ID2B, FAM76A, LOC155060, RWDD2B, LCN1, ILRUN, TMEM50A, ZNF235, RHOV, SQSTM1, NPY2R, DIABLO, DNAJB12,
HBB, DLX4, GSTM1, SLC39A1, GTF2F1, AOC3, MYL3, UBE2L6, PGAM2, TOP3A, PTPN21, KRT36, INSL4, DSCC1, CPT1A, CACNA1E, MKLN1, SERP1, DLG3, RPS27, AZGP1P1, COQ6, DSPP, PHLPP2, IGLV6-57,
BLTP3B, PAX4, FILIP1L, GORASP1, TMCO1, INTS5, NOL9, GNPDA1, RO60, GP2, JAKMIP2, TMEM121, APOBR, TRAK2, LCMT1, TEKT2, SNAPC5, LYZL6, GIN1, TPD52, CRYBG2, MMP2, PSME3IP1, SAR1A, ICMT,
SLC2A4, RANBP10, RAB2A, NT5M, HHLA2, MIA2, BMPR1B, NR0B1, MSI1, ZW10, SLC19A3, SFSWAP, SP1, GPSM3, IDS, MRPL19, RXFP3, ABCC9, DOLK, CYBB, CALCOCO1, LILRA1, ARSB, CRYAB, SLC35D2
